piperine-4830
Homo sapiens, Harmonizome dataset CMAP Signatures of Differentially Expressed Genes for Small Molecules

Set type: small molecule perturbation
Association: gene-small molecule associations by differential expression of gene following small molecule perturbation
Measurement: gene expression by microarray

Increased expression (99):
- DMXL2 (Dmx like 2)
- SRSF7 (serine and arginine rich splicing factor 7)
- UBXN1 (UBX domain protein 1)
- MIR9-1HG (MIR9-1 host gene)
- PCLO (piccolo presynaptic cytomatrix protein)
- AQP9 (aquaporin 9)
- DMC1 (DNA meiotic recombinase 1)
- RGS9 (regulator of G protein signaling 9)
- CYP1B1 (cytochrome P450 family 1 subfamily B member 1)
- P2RY4 (pyrimidinergic receptor P2Y4)
- DOP1B (DOP1 leucine zipper like protein B)
- OGFR (opioid growth factor receptor)
- FSCN3 (fascin actin-bundling protein 3)
- IL1B (interleukin 1 beta)
- ITGB7 (integrin subunit beta 7)
- GPLD1 (glycosylphosphatidylinositol specific phospholipase D1)
- LIF (LIF interleukin 6 family cytokine)
- KRT38 (keratin 38)
- ZNF652 (zinc finger protein 652)
- PCDHGA10 (protocadherin gamma subfamily A, 10)
- DPF3 (double PHD fingers 3)
- DAB2 (DAB adaptor protein 2)
- TAP2 (transporter 2, ATP binding cassette subfamily B member)
- MST1 (macrophage stimulating 1)
- LOX (lysyl oxidase)
- DHRS7 (dehydrogenase/reductase 7)
- COL6A2 (collagen type VI alpha 2 chain)
- KLHL1 (kelch like family member 1)
- RNF122 (ring finger protein 122)
- NCR2 (natural cytotoxicity triggering receptor 2)
- RAB6A (RAB6A, member RAS oncogene family)
- CYP7B1 (cytochrome P450 family 7 subfamily B member 1)
- PAX9 (paired box 9)
- ARHGEF1 (Rho guanine nucleotide exchange factor 1)
- CLIC5 (CLIC family member 5)
- HOXC8 (homeobox C8)
- ATXN2L (ataxin 2 like)
- PRSS3 (serine protease 3)
- CYP1A1 (cytochrome P450 family 1 subfamily A member 1)
- GSK3A (glycogen synthase kinase 3 alpha)
- UTRN (utrophin)
- ACTN2 (actinin alpha 2)
- SFTPD (surfactant protein D)
- TRPM8 (transient receptor potential cation channel subfamily M member 8)
- SFI1 (SFI1 centrin binding protein)
- GPNMB (glycoprotein nmb)
- AIRE (autoimmune regulator)
- FUT2 (fucosyltransferase 2 (H blood group))
- DGCR5 (DiGeorge syndrome critical region gene 5)
- PMCHL1 (pro-melanin concentrating hormone like 1 (pseudogene))
- BAZ1B (bromodomain adjacent to zinc finger domain 1B)
- CLCA2 (chloride channel accessory 2)
- LOC399491
- SYN3 (synapsin III)
- TGFBR1 (transforming growth factor beta receptor 1)
- FAM149B1 (family with sequence similarity 149 member B1)
- KLRG1 (killer cell lectin like receptor G1)
- MEF2D (myocyte enhancer factor 2D)
- DCSTAMP (dendrocyte expressed seven transmembrane protein)
- ALDOB (aldolase, fructose-bisphosphate B)
- CLCN7 (Cl-/H+ antiporter 7)
- HBS1L (HBS1 like translational GTPase)
- SLC22A7 (solute carrier family 22 member 7)
- TCF3 (transcription factor 3)
- GPM6A (glycoprotein M6A)
- SVEP1 (sushi, von Willebrand factor type A, EGF and pentraxin domain containing 1)
- STS (steroid sulfatase)
- RPL7 (ribosomal protein L7)
- USP48 (ubiquitin specific peptidase 48)
- CFHR2 (complement factor H related 2)
- NUDCD3 (NudC domain containing 3)
- C22orf46P (chromosome 22 open reading frame 46, pseudogene)
- ADH1B (alcohol dehydrogenase 1B (class I), beta polypeptide)
- ZNF440 (zinc finger protein 440)
- FAM13C (family with sequence similarity 13 member C)
- SLCO2A1 (solute carrier organic anion transporter family member 2A1)
- ARK2N (arkadia (RNF111) N-terminal like PKA signaling regulator 2N)
- LAIR1 (leukocyte associated immunoglobulin like receptor 1)
- KCNAB1 (potassium voltage-gated channel subfamily A regulatory beta subunit 1)
- HOXA4 (homeobox A4)
- PRRG4 (proline rich and Gla domain 4)
- TGFA (transforming growth factor alpha)
- ARHGEF6 (Rac/Cdc42 guanine nucleotide exchange factor 6)
- PMS2P2 (PMS1 homolog 2, mismatch repair system component pseudogene 2)
- RABGAP1 (RAB GTPase activating protein 1)
- H1-4 (H1.4 linker histone, cluster member)
- SOS2 (SOS Ras/Rho guanine nucleotide exchange factor 2)
- RGS12 (regulator of G protein signaling 12)
- CDK13 (cyclin dependent kinase 13)
- APC (APC regulator of Wnt signaling pathway)
- OPN1SW (opsin 1, short wave sensitive)
- EN2 (engrailed homeobox 2)
- FGL1 (fibrinogen like 1)
- AKAP13 (A-kinase anchoring protein 13)
- COL1A1 (collagen type I alpha 1 chain)
- WSCD1 (WSC domain sialate O sulfotransferase 1)
- NR3C1 (nuclear receptor subfamily 3 group C member 1)
- PDE9A (phosphodiesterase 9A)
- LLGL1 (LLGL scribble cell polarity complex component 1)

Decreased expression (99):
- PLCB3 (phospholipase C beta 3)
- OTUD3 (OTU deubiquitinase 3)
- DDIT3 (DNA damage inducible transcript 3)
- DHX38 (DEAH-box helicase 38)
- TUT1 (terminal uridylyl transferase 1, U6 snRNA-specific)
- IREB2 (iron responsive element binding protein 2)
- ASTE1 (asteroid structure-specific endonuclease 1)
- PRSS16 (serine protease 16)
- KPNA4 (karyopherin subunit alpha 4)
- ALOX12P2 (arachidonate 12-lipoxygenase pseudogene 2)
- YEATS4 (YEATS domain containing 4)
- MPP3 (MAGUK p55 scaffold protein 3)
- PISD (phosphatidylserine decarboxylase)
- WDR25 (WD repeat domain 25)
- FAM184A (family with sequence similarity 184 member A)
- TMEM230 (transmembrane protein 230)
- KRT8P12 (keratin 8 pseudogene 12)
- USP18 (ubiquitin specific peptidase 18)
- ABCA11P (ATP binding cassette subfamily A member 11, pseudogene)
- JUNB (JunB proto-oncogene, AP-1 transcription factor subunit)
- SPINK4 (serine peptidase inhibitor Kazal type 4)
- SH3GLB2 (SH3 domain containing GRB2 like, endophilin B2)
- VPS54 (VPS54 subunit of GARP complex)
- IKZF5 (IKAROS family zinc finger 5)
- PIK3CA (phosphatidylinositol-4,5-bisphosphate 3-kinase catalytic subunit alpha)
- FOXRED2 (FAD dependent oxidoreductase domain containing 2)
- INPPL1 (inositol polyphosphate phosphatase like 1)
- CRABP1 (cellular retinoic acid binding protein 1)
- H2BC7 (H2B clustered histone 7)
- B4GALT2 (beta-1,4-galactosyltransferase 2)
- CORO7 (coronin 7)
- ATAD5 (ATPase family AAA domain containing 5)
- NKAIN1 (sodium/potassium transporting ATPase interacting 1)
- ZNF862 (zinc finger protein 862)
- CEP97 (centrosomal protein 97)
- ID1 (inhibitor of DNA binding 1)
- NPY5R (neuropeptide Y receptor Y5)
- SDAD1 (SDA1 domain containing 1)
- SH2D4A (SH2 domain containing 4A)
- SPSB1 (splA/ryanodine receptor domain and SOCS box containing 1)
- DHX35 (DEAH-box helicase 35)
- CMAS (cytidine monophosphate N-acetylneuraminic acid synthetase)
- FUZ (fuzzy planar cell polarity protein)
- EDEM2 (ER degradation enhancing alpha-mannosidase like protein 2)
- RIPK1 (receptor interacting serine/threonine kinase 1)
- MAP3K6 (mitogen-activated protein kinase kinase kinase 6)
- CASP3 (caspase 3)
- CTDP1 (CTD phosphatase 1)
- DEAF1 (DEAF1 transcription factor)
- CASD1 (CAS1 domain sialic acid O acetyltransferase 1)
- CENPT (centromere protein T)
- RIC8B (RIC8 guanine nucleotide exchange factor B)
- MPDU1 (mannose-P-dolichol utilization defect 1)
- FAM169A (family with sequence similarity 169 member A)
- SEMA4A (semaphorin 4A)
- FBXO3 (F-box protein 3)
- NUDT2 (nudix hydrolase 2)
- SMARCB1 (SWI/SNF related BAF chromatin remodeling complex subunit B1)
- ZNF747 (zinc finger protein 747)
- BTF3P12 (basic transcription factor 3 pseudogene 12)
- PCDHB3 (protocadherin beta 3)
- TCTA (T cell leukemia translocation altered)
- OCRL (OCRL inositol polyphosphate-5-phosphatase)
- ELP3 (elongator acetyltransferase complex subunit 3)
- SCAF4 (SR-related CTD associated factor 4)
- CPAP (centrosome assembly and centriole elongation protein)
- CARMIL1 (capping protein regulator and myosin 1 linker 1)
- WDCP (WD repeat and coiled coil containing)
- PTCD2 (pentatricopeptide repeat domain 2)
- RASAL1 (RAS protein activator like 1)
- NCAPG2 (non-SMC condensin II complex subunit G2)
- ADGRG6 (adhesion G protein-coupled receptor G6)
- EMD (emerin)
- SIX1 (SIX homeobox 1)
- NCAPH (non-SMC condensin I complex subunit H)
- SPIDR (scaffold protein involved in DNA repair)
- ZNF253 (zinc finger protein 253)
- CIRSR (corepressor of RBPJ and splicing regulator)
- HSD17B11 (hydroxysteroid 17-beta dehydrogenase 11)
- NT5DC3 (5'-nucleotidase domain containing 3)
- GATB (glutamyl-tRNA amidotransferase subunit B)
- LNPEP (leucyl and cystinyl aminopeptidase)
- SIDT1 (SID1 transmembrane family member 1)
- ELOVL4 (ELOVL fatty acid elongase 4)
- ZNF430 (zinc finger protein 430)
- SLC20A2 (solute carrier family 20 member 2)
- TLN1 (talin 1)
- UBXN6 (UBX domain protein 6)
- FBXL6 (F-box and leucine rich repeat protein 6)
- PACSIN3 (protein kinase C and casein kinase substrate in neurons 3)
- CHCHD3 (coiled-coil-helix-coiled-coil-helix domain containing 3)
- MXD3 (MAX dimerization protein 3)
- SMIM8 (small integral membrane protein 8)
- NNT (nicotinamide nucleotide transhydrogenase)
- SKA1 (spindle and kinetochore associated complex subunit 1)
- PTDSS2 (phosphatidylserine synthase 2)
- RNF126P1 (ring finger protein 126 pseudogene 1)
- TUBA3D (tubulin alpha 3d)
- CYP20A1 (cytochrome P450 family 20 subfamily A member 1)
